Gene set: LJP006 HME1 3H-QL-X-138-3.33
Species: Homo sapiens
Database: Enrichr library LINCS L1000 Chem Pert
Set type: genes differentially expressed after treatment with a drug or compound
Resource: https://clue.io/

Up-regulated or higher (111):
CBLB, IL6, COBL, TGIF1, GEM, MYC, CD24, SLC2A3, IL1B, CHRDL1, DUSP6, TUFT1, CHIC2, CCNL1, DDX10, RND3, KYNU, LGALS3, NIBAN1, NFIL3, IER3, HES1, SHANK2, CHI3L1, NEDD9,
NR4A2, CEBPD, NR4A1, ASNS, STC1, MET, PTGS2, GADD45B, AREG, TRIM2, CXCL1, IL1A, SOX9, IGF2BP3, RCAN1, PELI1, BIRC2, KLF6, RNF167, CITED2, ACTG2, BTG1, FGFR2, CCL20, CHAC1,
TIPARP, ANK3, PMAIP1, CDKN1A, ST6GALNAC5, PPP1R15A, ARID5B, GADD45A, OSBPL10, DDIT3, MAFF, GABBR2, EFNA1, BIRC3, VTCN1, GDF15, JUNB, TFAP2A, ZFP36, HMGB2, DKK1, CXCL8, KRT17, NUPR1, STC2,
KRT81, CCNG2, ATF3, EDN1, F3, IRS2, EGR3, PSPH, PDLIM5, ENC1, SEMA3C, EFEMP1, RGS2, ATF4, CD55, TFPI2, FGFR4, DUSP5, RAPGEF2, NR3C1, WSB1, CCN2, EGR1, DUSP1, BHLHE40,
CDKN1B, AMOTL2, PLK2, KRT23, TNFAIP3, IER2, CADM1, KLF2, TSC22D3, ICAM1, FOSB

Down-regulated or lower (56):
- FAM171A1 (family with sequence similarity 171 member A1)
- HPGD (15-hydroxyprostaglandin dehydrogenase)
- MAT2A (methionine adenosyltransferase 2A)
- ATP1A2 (ATPase Na+/K+ transporting subunit alpha 2)
- FADS1 (fatty acid desaturase 1)
- CRIP2 (cysteine rich protein 2)
- QPCT (glutaminyl-peptide cyclotransferase)
- SCD (stearoyl-CoA desaturase)
- MALL (mal, T cell differentiation protein like)
- SERPINB3 (serpin family B member 3)
- GSTA1 (glutathione S-transferase alpha 1)
- AKR1C3 (aldo-keto reductase family 1 member C3)
- MALT1 (MALT1 paracaspase)
- LRP4 (LDL receptor related protein 4)
- CALM1 (calmodulin 1)
- SLC4A4 (solute carrier family 4 member 4)
- CNDP2 (carnosine dipeptidase 2)
- GATM (glycine amidinotransferase)
- SLC26A2 (solute carrier family 26 member 2)
- SORBS3 (sorbin and SH3 domain containing 3)
- IGHM (immunoglobulin heavy constant mu)
- HMGB3 (high mobility group box 3)
- TGFB1 (transforming growth factor beta 1)
- EPB41L3 (erythrocyte membrane protein band 4.1 like 3)
- SLC30A1 (solute carrier family 30 member 1)
- GAPDH (glyceraldehyde-3-phosphate dehydrogenase)
- ME1 (malic enzyme 1)
- BHLHE41 (basic helix-loop-helix family member e41)
- DDIT4 (DNA damage inducible transcript 4)
- CDH2 (cadherin 2)
- TGM2 (transglutaminase 2)
- PHYH (phytanoyl-CoA 2-hydroxylase)
- MATN2 (matrilin 2)
- CTSZ (cathepsin Z)
- OLFM4 (olfactomedin 4)
- CEACAM1 (CEA cell adhesion molecule 1)
- ALDH3A1 (aldehyde dehydrogenase 3 family member A1)
- IGKC (immunoglobulin kappa constant)
- CCND1 (cyclin D1)
- CRIP1 (cysteine rich protein 1)
- PNMA1 (PNMA family member 1)
- MAP7 (microtubule associated protein 7)
- CXCL13 (C-X-C motif chemokine ligand 13)
- PLIN2 (perilipin 2)
- CEACAM5 (CEA cell adhesion molecule 5)
- HSPA2 (heat shock protein family A (Hsp70) member 2)
- COL5A1 (collagen type V alpha 1 chain)
- NR2F6 (nuclear receptor subfamily 2 group F member 6)
- BEX4 (brain expressed X-linked 4)
- FGB (fibrinogen beta chain)
- SLIRP (SRA stem-loop interacting RNA binding protein)
- PODXL (podocalyxin like)
- CDC25A (cell division cycle 25A)
- AGT (angiotensinogen)
- KRT18 (keratin 18)
- MB (myoglobin)
